CEBPA KD MOUSE GSE55760 CREEDSID GENE 2883
Mus musculus, Enrichr library TF Perturbations Followed by Expression

Study: GSE55760
Set type: genes differentially expressed after knockdown, knockout, mutation or overexpression of the named gene
Resource: http://www.ncbi.nlm.nih.gov/geo/

Up-regulated or higher (250):
Selenos, Lbr, Pigq, Mrpl33, Pabpc4, Mapk14, Rnpep, Ltb4r1, Mgst1, Tnfaip8, Anxa3, Chordc1, Mgst2, Rgcc, Mapkapk2, Kcnab2, Triobp, mt-Nd4, Cnih4, Mpo, Tgm2, Arhgdib, Ms4a3, Gapdh, Nmt1,
Creld2, Vim, Gabarap, Rtn3, Nomo1, Sec13, Spcs3, Clptm1l, Tmsb4x, Gstm1, Adss1, S100a8, Rpl36al, Fcer1a, Cops9, Rpl39, Arl11, B4galt6, Timm8b, S100a11, P4hb, Fam107b, Siva1, Pygl, Ufc1,
Mcee, Dstn, Plac8, Uqcr11, Iscu, Alox5ap, Rpl35, Slc68a1, Pdlim1, Bola2, Ssr3, Gpc1, Mapkapk3, Arid3a, Chchd10, Cox4i1, Sec11a, Tmem50a, Aldoa, Pstpip1, Sdcbp, Rpia, Smn1, Cmtm7, Sirpa,
Myl10, Ppp2cb, Tmem38b, Hsp90b1, Arpc1b, Etfb, Actn1, Gfi1, Sorl1, Tfrc, Cstb, Casp1, Slpi, Hk3, F13a1, Tmed3, Pgp, Sema4a, Gga2, Ncf4, Prg2, Gapt, Lgals3, Calr, Atp5mc3,
Atp6v0b, Cotl1, Irak3, H1f2, Tmbim6, Idh1, Elane, Lamp1, Lgals1, Ctsb, Mrpl42, Scamp2, Emb, Pglyrp1, Atp6ap2, Snx18, Mtap, Eif4ebp1, Cd47, Flot2, Dtnbp1, Plpp5, Ostc, Sun2, Nras,
Scamp4, Rps27l, Cytip, Myo1f, Arl6ip1, Rab32, Ivns1abp, Coa3, Sell, Hmgn3, Atp6v0e, Hvcn1, Neu1, Hibadh, Tspoap1, Agps, Xbp1, Atp6v0d1, Sem1, Stab1, Ppic, Gnai2, Cd63, Scamp1, Rpl32,
Lamtor4, Klhl6, Acly, Fcgr2b, Cebpe, Plod3, Uqcrc1, Dram1, F10, Epx, Psap, Camp, Prtn3, Mettl9, Sec61g, Npm1, Pdia4, Nkg7, Polr2k, Thbs1, Rab27a, Tmx4, Erp29, Napsa, Pycr2,
Atp6v1b2, Alas1, Hsd11b1, Parl, Dgat2, Mfn2, Serp1, Cst3, Ssr2, Gpx1, Sdf2l1, Fkbp11, Brk1, Itm2b, Hp, Glrx, Mrps24, Msrb1, Cpa3, Rac2, Mrpl12, Mrps26, Krtcap2, Eno1, Sort1,
Higd2a, Dok3, Prdx5, Hdc, Med21, Ifngr1, MT-CYB, Ostm1, Acot7, Sgpp1, Cyba, Lcn2, Grina, Cebpb, Nt5dc2, Tmed10, Rhog, Rps6ka1, Rab31, Rps29, Fcgr4, Fdps, Tmem39a, Cd93, Arpc2,
Phb2, Tubb6, Nr2f6, Ctsg, Srgn, Tmed9, Dmkn, Vat1, Pdia3, Atg12, Surf4, S100a9, Anxa2, Elovl5, Rps2, Tmem216, Ostf1, Slc8b1, Skap2, Lrrc8d, Tmem248, Hmgn2, Atp6v1e1, Ssr4, C3

Down-regulated or lower (292):
Igfbp4, Brix1, Eif4h, Rpl27a, Ifitm2, Msh6, Ctnna1, Tnfaip1, Slc24a3, Cct3, Farsb, Mfge8, F2r, Nsmce1, Urod, NR1I4, Uba7, Dnmt3b, Nlrp6, Rsl1d1, Snrpd2, Erh, Nme1, Cdk6, Tgfb1,
H2az1, Orc6, Lrp12, Laptm5, Samd14, Smap2, Ddx39b, Cish, Tmsb10, Smarcd2, Pfn1, Sfxn1, Matr3, Klhdc2, Fads1, Nudc, Ppp3cb, Rcl1, Sf3b2, Lgals3bp, Trim28, Rfc2, Ddx21, Tmem176b, Tal1,
Eif3f, Cyb5b, Gmpr, Pon2, Mns1, Prdx2, Lmna, Srsf7, B2m, Ripor1, Lgals9, Slc25a5, Rpl19, Banf1, Ier3, Ly6e, Fth1, Hnrnpa0, Rps4x, Cdt1, Map2k3, Cenpa, Ubl5, Rps11, Cct6a,
Cdv3, Csnk1e, Endod1, Psmd4, Clic1, Rps14, Rpl36a, Elob, Plek, Alad, Rpl34, Calm3, H3f3b, Nedd8, Hsd3b7, Naa10, Sbds, Mcts1, Ormdl3, Galk1, Cd52, Fkbp4, Prpf19, Rpa1, Blvrb,
Prkd2, Mif, Dctd, Ppif, Eif3d, Pf4, Suds3, Uqcc2, Gfi1b, H2ac20, Eif1, Cd81, Cct4, Phactr4, Nfe2, Rps25, Pttg1ip, Ldb1, Gp5, H2ac12, Atp5if1, Hsp90ab1, Fam78a, Lmo2, Dok2,
Rps19, Hectd1, Rps7, Snrpd1, Ppid, Csrp1, Mtch1, Nup62, H2ac15, Btk, Irf2, Golm1, Rps13, Ppp2r1a, Cdca7, Emp3, Vamp8, Tex30, Litaf, Muc13, Psme3, Lmnb1, Znrd2, Pip4k2a, Rps5,
Ldha, Cct8, Rps15, Sh3bgrl3, Nop56, Sap30, Uba52, Pomp, Hsd17b10, Sirt3, Stap1, Gtpbp4, Hdgf, Pcbp1, Pbk, Ifitm3, Aqp1, Mknk2, Rasa1, Gars1, Szrd1, Uqcrh, Hp1bp3, Psmb8, Rps12,
Lpxn, Plscr1, Jpt1, Itga2b, Rab8b, Mta3, Zyx, Cdk4, Ifitm1, Rps9, Atp5mc2, Nup210, Ubb, Samsn1, Snhg12, Rpl12, Cd9, Rela, Necap2, Prkar2b, Mapre1, Ubxn1, Nap1l4, Lypla2, Noc2l,
Purb, Lat2, Psmb9, Eef1b2, Rpl38, Hnrnpc, Fkbp8, Srsf5, Was, Rplp2, Prmt1, Csk, Polr2l, Abhd16a, Ccnd1, G3bp1, Serinc3, Cmas, Eef2, Mrpl23, Snrpd3, Prdx1, Eef1g, Prnp, Rps3,
Snrpf, Dctpp1, Sash3, Tmem109, Sipa1l1, Puf60, Psme1, Rpl27, Psmd13, Psma7, Prr13, Casc3, Pabpn1, Rap1b, Cetn3, Eif3l, Prkacb, Ahsp, Thumpd1, Mlf2, Niban2, Rpl3, Slc2a3, Fermt3, Rpl31,
Eif3i, Scin, Rpl10a, Fzr1, Pip4p1, Wbp2, Rpl26, Ifi27, Zranb2, Rpl41, Nme2, Rplp1, Psma4, Naca, Prkar1a, Eif3g, Park7, Ptpn6, Eif5a, Rpl18a, Psmb10, Hint1, Prdx4, Dazap1, Plekha2,
Acss1, Mcm5, Ube2l3, Clic4, Hirip3, H3f3a, Lars1, Atad3a, Treml1, Pdap1, Dcakd, Impdh2, Ppa1, Plrg1, Ndufa7, Hmgn1, Snap23
